# Ivabradine (hydrochloride)_NCI-H460

Organism: Homo sapiens
Source: Harmonizome dataset Tahoe Therapeutics Tahoe 100M Perturbation Atlas
Set type: drug perturbation
Association: gene-drug perturbation associations by differential expression of gene following drug perturbation
Measurement: gene expression by RNA-seq

Ivabradine (hydrochloride) perturbation in NCI-H460 cell line (Tahoe Therapeutics)

Increased expression (100):
MCL1, EFNA5, NPM1, PCBP2, EPB41L3, RPL3, PSD3, GRAMD1B, BNIP3, LIMCH1, ASPH, ENO1, FLNB, ERRFI1, DST, PTEN, TPM3, HSP90AB1, RPS12, MYOF, GBE1, DNAJC5, SET, SFPQ, DYNC1H1,
SMOC1, UCHL1, DNER, HNRNPA1, AHNAK, PPFIBP1, EIF4B, PRELID2, POTEF, AGAP1, HNRNPU, ITPRID2, TGFBR1, MYH9, COL4A6, MYL6, RPL4, CRIM1, RERE, RPS3, SDK1, ANP32B, PCBP3, TAF15, UACA,
TBC1D8, PM20D1, NFE2L1, KTN1, USP34, NHSL1, PTMA, TNIP1, MACF1, EEF1A1, EIF4A1, CTIF, GIGYF2, BDNF, MSN, TNFAIP3, DGKD, APLP2, USP9X, EEF2, RPL37A, RAD51B, SLC2A3, COL4A5, CHD1L,
HDAC4, HNRNPR, SUPT6H, HSPA8, FAM13A, VMP1, MGAT5, UTY, MDM4, RPS7, KMT2E, FMNL2, FNDC3B, ANKRD36, GPRC5A, CENPF, AP1S3, SMC1A, SERPINB2, MFF, NIBAN2, PRKAR1A, FAM219A, EIF3A, PYGL

Decreased expression (100):
GAPDH, HSPA5, CD55, FN1, HSP90B1, TM4SF1, TPT1, CYP1B1, TFPI2, RPS6, TMSB10, RPS24, CXCL8, TXNRD1, FTL, RPL35A, PDIA3, RPLP0, MDM2, TGFBI, NT5C2, SLC38A2, VDAC1, ERO1A, RPL34,
NCOA7, RPLP1, ABL2, NUCKS1, GNAS, PLCB1, RTN4, RPL12, S100A10, HLA-B, SPAG9, POLR2A, CANX, VIM, ARF1, RPL38, UBC, PDE4D, PLEKHA5, AKR1C1, LMAN1, RPS21, SLC7A11, ATP5F1B, RPS23,
ZC3HAV1, LOC112694756, MAP1B, LDHA, WSB1, RGS2, SRGN, TAF1D, CDH13, PGK1, SLC7A2, FUS, STC1, AP2B1, IARS1, ELL2, RAB7A, SCD, RPS16, ARIH1, FNDC3A, EIF1, RPL19, RPL36A, ATP1B3,
DPP10, JMJD1C, MORF4L2, RPS15, NAMPT, COL8A1, RPL8, S100A6, VCL, SRGAP1, SOD2, RPL32, IER3, USP3, HMGB1, RPS25, EEF1G, SMYD3, YWHAE, RPL13A, LPGAT1, RPL35, TNFRSF10B, RAB1A, YBX3
